Organism: Homo sapiens
Source: Enrichr library LINCS L1000 Chem Pert
Set type: genes differentially expressed after treatment with a drug or compound
Resource: https://clue.io/

Up-regulated or higher (91):
- PIGH (phosphatidylinositol glycan anchor biosynthesis class H)
- DNAAF2 (dynein axonemal assembly factor 2)
- ALG12 (ALG12 alpha-1,6-mannosyltransferase)
- APAF1 (apoptotic peptidase activating factor 1)
- CACNB1 (calcium voltage-gated channel auxiliary subunit beta 1)
- HDAC6 (histone deacetylase 6)
- ARHGAP35 (Rho GTPase activating protein 35)
- SNHG20 (small nucleolar RNA host gene 20)
- AMZ2 (archaelysin family metallopeptidase 2)
- EDA (ectodysplasin A)
- ASRGL1 (asparaginase and isoaspartyl peptidase 1)
- ZNF232 (zinc finger protein 232)
- ARFIP2 (ARF interacting protein 2)
- CCL25 (C-C motif chemokine ligand 25)
- SYNGR3 (synaptogyrin 3)
- RAB11B (RAB11B, member RAS oncogene family)
- HMGA2 (high mobility group AT-hook 2)
- PTK2B (protein tyrosine kinase 2 beta)
- STK38 (serine/threonine kinase 38)
- HACL2 (2-hydroxyacyl-CoA lyase 2)
- PSMA7 (proteasome 20S subunit alpha 7)
- GYS1 (glycogen synthase 1)
- ASMTL (acetylserotonin O-methyltransferase like)
- CDK19 (cyclin dependent kinase 19)
- AMT (aminomethyltransferase)
- C5AR1 (complement C5a receptor 1)
- JAK3 (Janus kinase 3)
- PCM1 (pericentriolar material 1)
- CEP76 (centrosomal protein 76)
- C11orf71 (chromosome 11 open reading frame 71)
- APOE (apolipoprotein E)
- DPF2 (double PHD fingers 2)
- FOXC2 (forkhead box C2)
- F13B (coagulation factor XIII B chain)
- MELK (maternal embryonic leucine zipper kinase)
- APEH (acylaminoacyl-peptide hydrolase)
- KLHL21 (kelch like family member 21)
- ARID5B (AT-rich interaction domain 5B)
- TBC1D1 (TBC1 domain family member 1)
- ERLIN1 (ER lipid raft associated 1)
- HSPH1 (heat shock protein family H (Hsp110) member 1)
- CYP2R1 (cytochrome P450 family 2 subfamily R member 1)
- TMEM97 (transmembrane protein 97)
- CASKIN2 (CASK interacting protein 2)
- KHDRBS3 (KH RNA binding domain containing, signal transduction associated 3)
- AMDHD2 (amidohydrolase domain containing 2)
- MSX1 (msh homeobox 1)
- C5 (complement C5)
- ITPK1 (inositol-tetrakisphosphate 1-kinase)
- HAVCR1 (hepatitis A virus cellular receptor 1)
- KAT7 (lysine acetyltransferase 7)
- EP300 (EP300 lysine acetyltransferase)
- DICER1 (dicer 1, ribonuclease III)
- AKAP13 (A-kinase anchoring protein 13)
- ESR1 (estrogen receptor 1)
- HSP90B1 (heat shock protein 90 beta family member 1)
- RBM48 (RNA binding motif protein 48)
- SMC1A (structural maintenance of chromosomes 1A)
- PRY (PTPN13 like Y-linked)
- CLN3 (CLN3 lysosomal/endosomal transmembrane protein, battenin)
- NUDT21 (nudix hydrolase 21)
- PLCE1 (phospholipase C epsilon 1)
- CDHR1 (cadherin related family member 1)
- CCL17 (C-C motif chemokine ligand 17)
- ABCD3 (ATP binding cassette subfamily D member 3)
- STXBP2 (syntaxin binding protein 2)
- SHC1 (SHC adaptor protein 1)
- ITGB3 (integrin subunit beta 3)
- BORA (BORA aurora kinase A activator)
- AKAP8L (A-kinase anchoring protein 8 like)
- CD55 (CD55 molecule (Cromer blood group))
- SMYD3 (SET and MYND domain containing 3)
- INF2 (inverted formin 2)
- NRAS (NRAS proto-oncogene, GTPase)
- ARG2 (arginase 2)
- CCDC59 (coiled-coil domain containing 59)
- TARBP1 (tRNA guanosine 2 -O-methyltransferase TARBP1)
- IPO9 (importin 9)
- HILPDA (hypoxia inducible lipid droplet associated)
- PHGDH (phosphoglycerate dehydrogenase)
- ECD (ecdysoneless cell cycle regulator)
- COPZ1 (coat protein complex I subunit zeta 1)
- HFE (homeostatic iron regulator)
- HNF4G (hepatocyte nuclear factor 4 gamma)
- IL17RC (interleukin 17 receptor C)
- ALDOB (aldolase, fructose-bisphosphate B)
- EPB41L2 (erythrocyte membrane protein band 4.1 like 2)
- DTNA (dystrobrevin alpha)
- IL16 (interleukin 16)
- EN1 (engrailed homeobox 1)
- JPT2 (Jupiter microtubule associated homolog 2)

Down-regulated or lower (61):
ABCA6, ABHD4, ABHD6, ADAM28, ADAR, ADCK2, ALDH18A1, ALDH3B1, ALOX5AP, APOE, ARTN, ATP5F1D, BNIP3L, CASP2, CCHCR1, CD27, CLINT1, COCH, COPA, CSPG4, CTBP2, DIP2A, DLEC1, DNASE1L1, DTNB,
DUSP7, DYNC1LI2, EGOT, EID1, EPS8L1, F8, GABRA6, GRB10, HAUS7, HEG1, HNRNPL, ID4, IDUA, IMPG1, KIAA0319L, KIR2DS2, KPLCE, LAMB4, LHX2, LST1, MACF1, NALF2, NR2E3, NTRK2, PHC1,
PLEKHH3, PRR34, PSG6, PSMD2, PTPRC, RSRP1, SLC26A1, TAPT1, TMT1A, WHRN, ZNF862

Set: CPC006 NCIH1836 6H-7b-cis-10.0
